Organism: Homo sapiens
Source: Enrichr library LINCS L1000 Chem Pert
Set type: genes differentially expressed after treatment with a drug or compound
Resource: https://clue.io/

Up-regulated or higher (45):
AAK1, ABCA5, ADH5, ALDH1L1, ALDH6A1, ALG12, AMACR, APOA1, APOE, ASAP2, ASMT, ASMTL, ASRGL1, ATF1, ATF4, ATP6V1E1, C6orf62, CD93, CEP76, CLOCK, CRIM1, CRTC3, CRY2, DNAH3, DNTTIP2,
EHD1, EIF4B, FGA, FUBP1, GNAT1, H4C4, HACL2, HDGFL3, HMGA2, HNRNPH3, HNRNPM, IFT122, JPT2, LEPR, LINC00472, OR2B2, PTPRO, RSU1, SNCA, WASHC3

Down-regulated or lower (32):
AURKA, BBS10, BSPRY, C6orf47, CNOT3, DFFB, DTNA, DTNB, EIF5B, EPHB2, FKBP1A, FXYD5, GAL, GGCX, GPATCH1, HMGCS1, ITGB3, KAZALD1, LARP1, MFSD1, NPRL3, NR0B1, NR2F6, NREP, OR10J1,
PMPCA, PNLIPRP2, RARB, ST3GAL6, TBC1D16, TERF2IP, ZXDC

Gene set: CPD002 PC3 24H-nisoldipine-10.0
